ENTPD6
Homo sapiens, Harmonizome dataset CM4AI KOLF21J CRISPRi Gene Perturbation Atlas

ectonucleoside triphosphate diphosphohydrolase 6 (putative). ENTPD6 is similar to E-type nucleotidases (NTPases). NTPases, such as CD39, mediate catabolism of extracellular nucleotides. ENTPD6 contains 4 apyrase-conserved regions which is characteristic of NTPases. Alternatively spliced transcript variants encoding different isoforms have been found for this gene. [provided by RefSeq, Jul 2008] (NCBI Entrez Gene Database, 955)

Set type: gene perturbation
Association: gene-gene perturbation associations by differential expression of gene A following perturbation of gene B
Measurement: gene expression by RNA-seq

Increased expression (269):
PCDH12, CD38, PLK5, SAXO5, PAX7, CAMK2A, CD164L2, ITGB4, SIGLEC7, FUT6, PSORS1C1, SBSN, RDH16, C1QTNF1, EGR2, ALDH1A1, MOGAT3, EYA4, TMA7B, GCNT3, GIP, APOB, DENND2D, NMBR, BRICD5,
CLUL1, TNFSF15, TNFSF10, TMEM100, NANOS2, SIGLEC6, PRELP, BTC, ASPA, TBX15, WNT3A, OR2J3, GFAP, ELMO3, TMEM191B, SLC22A13, C19orf67, FSD2, TAL2, TBC1D3, PNOC, PTK6, BMP3, PTGS2, TSHZ1,
GALR2, ETV7, ACY3, UBE2U, TTLL2, PSCA, ARSF, FAM221B, GCKR, HAS1, TPSD1, F7, PTGER1, KHDC3L, KCNE1, CHRNB4, GNG5B, ZNF441, LY6H, IMPG1, ARMCX5-GPRASP2, SYT15, POU2F3, TUBA4B, WDR93,
PCDHGC4, LRRC72, FRK, ACTL6B, SRPK3, RPSA2, TEX46, TRARG1, HJV, DNAI7, ZAR1, CLDN16, SPRR2B, SMLR1, ABCC11, WDR64, OOSP1, C7, C7orf57, ACTL10, DNAI2, MEP1A, KLHL34, FABP9, PLVAP,
PLEKHG7, CST11, RASL10A, SLC5A7, SLC16A11, GGTLC3, ARL5C, TMEM179, LSP1, HSPB6, LEF1, BHLHA9, HAPLN2, OR2AT4, NR1I2, CBLN3, CCDC13, PCDHB13, DHDH, HIC1, TIGIT, KRT222, ERICH6B, UGT2B17, ADAM2,
TDRD10, NIPAL4, FAM209B, VWA3A, TEX19, AQP4, C11orf96, SERPINB13, FBXO39, CLEC4G, PCDHGB1, FNDC9, TMEM132D, RAB40A, SUPT20HL1, ACCSL, HSD17B13, PPP1R14C, KLK7, CFAP47, TSPAN19, ABLIM3, C11orf42, ETV3L, LMX1B,
PPP1R27, CXorf58, PLA2G5, SLC18A1, ADAP1, MOBP, NOBOX, PRPH, SVOP, PTPN22, CTXN2, TG, SYNGR4, DLX3, IP6K3, PENK, CFP, NAP1L5, RHOJ, CD8B, POPDC2, POU3F2, SHISA3, ASAH2, SHBG,
BIN2, PF4V1, PADI2, TGM4, TWIST1, FRMPD2, EPHB3, ERAP2, RNASE7, OR14K1, CFAP53, PCDHGA11, SOST, AHSG, C3orf49, C1orf116, CR2, KBTBD12, SRSF12, SCAND1, BRD3, NRG4, DNAJB7, NSG2, CPLANE2,
ZBBX, PGM5, ATP1A4, SMTNL2, CCDC158, BORCS8, TEAD4, RNF113A, ERCC6, PPFIA1, ERBB3, EPHX1, NME3, CDH8, CWC22, MICAL2, SYNPO2L, TGFBRAP1, UPF3B, B4GALT5, HAUS3, SAXO4, SPMIP2, SLA, MYH15,
BBS2, PTPN4, HAL, IDI2, FAM78B, PURB, GCH1, POLR1C, PLCD3, GNAS, GJA1, TOP2A, TMEM203, PTCHD4, ZNFX1, RHBDF1, CDK17, PALM3, ZNF711, ASAP2, COMMD6, UBE2Q1, TERF2, BICC1, PHLDB3,
FAM171B, COASY, ZNF224, TMEM171, PSMD14, FAM177A1, LYPLA2, PPP1R7, LRRN1, WDR1, MAP3K20, MYBPC2, HDHD3, ANKRD23, ELOB, ZSCAN18, COPS4, RBFA, HPS6

Decreased expression (132):
ADGRL4, FMNL1, SIAE, PROX1, MSR1, SFRP5, ZNF317, YIPF3, ENPP4, ZHX1, SPN, ZNF471, LONRF2, LBHD1, GJA4, FAM186B, FCN3, RNF222, SP6, HMX2, FLI1, GYPB, BMP8B, AKR1C2, A1CF,
CHADL, TICAM1, MYOT, TMT1B, KLK4, PAPOLB, EPHA10, VN1R1, GPR150, TPPP2, EFCC1, SLC25A34, C17orf113, SERPINB8, OR2F1, PCDHGA7, GABRR3, SPMIP8, MMD2, ADGRB1, LOC102723564, SLCO6A1, XXYLT1, NR5A2, PRKX,
HYI, PMM2, POLR1F, TULP3, ZFP69B, KLRG2, RBP7, CPNE1, CLDN11, GJB7, BFSP1, HTRA3, LENG9, N4BP2L2, DCAF13, PWP1, R3HDM4, NSUN6, CLNS1A, RTCB, FBXL4, VASH2, TRIP10, ZC3HAV1, TBCK,
HLA-DRA, RUNDC3B, G0S2, MCM9, ZMAT5, MSTO1, CPT1A, COQ7, SHC3, LEO1, SIKE1, NHLRC2, SLC14A1, IER2, IFFO2, C13orf42, RAG1, SLC10A4, ACTRT3, APBB3, NOPCHAP1, OXSM, SOX15, PHC1, ZIC3,
RNF125, CNGA4, SYNGR3, GSPT1, CAPZB, HDAC2, CLEC11A, GLI1, PLCH1, ARMCX4, ECHDC1, RCC1L, SEMA3C, PRMT3, ADAM10, KCNH2, GTF3C5, TNFAIP2, ABCB9, CALHM6, PITPNM3, PLP2, ZBTB6, PKD1, CBFB,
EXT1, DCAF17, B4GALT6, MDK, H4C6, RBPJL, DHRS13
